Gene set: A549 QUISINOSTAT 100NM 24H
Species: Homo sapiens
Database: Enrichr library Sciplex Drug Perturbation Signatures 2025
Set type: genes differentially expressed after treatment with a drug or compound
Resource: https://jaspar.elixir.no/

Up-regulated or higher (500):
AAK1 ABCA7 ABHD3 ABTB2 ACACA ACAP2 ACLY ACSBG1 ACSL3 ACSL4 ACSS2 ACTG1 ACTN4 ACYP2 ADAM10 ADIPOR2 AFF1 AFTPH AGTPBP1 AHCYL2 AHNAK2 AK1 AKAP13 AKR1B1 ALDOC
AMN1 ANKRD27 ANO10 ANXA1 AP2A1 APBB2 APLP2 AREG ARF4 ARHGAP12 ARHGAP26 ARHGAP9 ARHGEF12 ARID4A ARID4B ARIH1 ARL15 ARL6IP1 ARL8B ARMC9 ASCC2 ATAD1 ATG4B ATP1B1 ATP1B2
ATP5MC3 ATP6V0A1 ATP6V0D1 ATP6V1A B3GALNT2 BAZ2A BCAS3 BICDL1 BLVRB BMERB1 BSG BTAF1 CADM1 CALN1 CALR CALU CAMKMT CAVIN1 CBR4 CCDC88A CCN1 CCN2 CCNYL1 CCSER2 CD46
CD81 CEACAM20 CEP290 CEP350 CFAP70 CGREF1 CHD1 CHKA CHST11 CLASRP CLEC16A CLIP2 CLPTM1 CLSTN1 CLTC CLU CNNM2 COL23A1 COL26A1 COX6A1 CPEB4 CPM CRIM1 CSPP1 CTNNA1
CYP4F2 CYTH3 DAAM1 DAD1 DCAF10 DCAF7 DCBLD2 DCXR DENND4A DHCR7 DHRS2 DHX57 DIAPH1 DKK1 DLGAP3 DNAH12 DNAH3 DNAH7 DNAJC1 DNM3 DOCK4 DPYD EDA EDRF1 EEA1
EEF2 EGFL7 EGR1 EHD1 EIF2S1 EIF3I EIF4A3 EIF5B EMC3 EML6 ENAH EPB41L5 ERP44 EVI5 EXOC6B EXT1 EXTL3 EZR FAF1 FAM13B FAM234A FBXL2 FBXL20 FBXO16 FBXW7
FDFT1 FGD6 FLNA FOXK2 FRMD5 FRYL GCAT GCLC GIPC1 GIPR GLS2 GMCL1 GNPDA1 GOLGA4 GOLGB1 GOLM2 GPATCH2L GPRC5A GRB2 GRN GSK3B GTF2B GTF2F2 H1-0 H2AC6
H2BC5 H3-3B H4C8 HABP4 HADHA HADHB HDLBP HEATR5A HECTD4 HELZ HERC1 HERC4 HIP1 HIVEP3 HM13 HMGCR HMGCS1 HNRNPC HOMER2 HSP90AA1 HSP90B1 HYCC2 IDH1 IDI1 IFT88
ILRUN INSIG1 ITPR2 JARID2 JPT1 KAT6A KATNBL1 KCNAB1 KDM4C KDM5A KDM5B KDM6A KIDINS220 KIF1B KIF3B KLHL13 KLHL28 KLHL29 KMT2C KNTC1 KRT19 KTN1 L2HGDH LAMP2 LDLR
LIMA1 LMBR1 LMTK3 LPCAT3 LPIN1 LRBA LRPPRC LUZP1 LYST MACROD2 MAGT1 MAP2K1 MAP2K3 MAP3K14 MAPRE2 MARCHF6 MARK3 MBNL1 MBOAT2 MBOAT7 MCCC1 METAP2 MFGE8 MFSD11 MFSD8
MICU1 MLEC MLF1 MMAB MORF4L1 MPP2 MUSK MYCBP2 MYH10 MYO9A NAV2 NBEA NBEAL1 NCEH1 NEDD4L NEK1 NHERF1 NLK NME7 NMT2 NOCT NOSIP NOVA2 NPC1 NR2C1
NR6A1 NSMCE2 NUCB1 NXN OGDH OSBPL8 OTUD7A P4HB PARP16 PCBP3 PCLO PCMT1 PCYOX1 PDZD2 PEAK1 PEG10 PHF14 PHF20L1 PHTF2 PIK3C2A PIKFYVE PIP5K1A PITPNA PKM PKN2
PLD3 PLEKHH2 PLOD2 POLR2L PPARG PPFIA1 PPIB PPM1D PPM1E PPM1G PPM1L PPP1R21 PPP3CA PRDX1 PREPL PRKAR2A PRKD2 PSME4 PTEN PTGES2 PTPN1 PTPN11 QSOX1 R3HCC1 RAB11FIP1
RAB1A RAB3B RAB7A RABEP1 RABGAP1L RAD51B RALGAPA2 RANBP2 RAPGEF2 RARS1 RERE RHOA RIOK3 RNASE7 RNF216 RNF24 RNFT2 RNGTT ROBO1 ROCK2 RORA RPL18 RPL28 RPL3L RPL8
RPLP1 RPLP2 RPS2 RPS5 RTF1 RTN3 RTN4 RTTN SBNO1 SCD SCGB1D1 SEC22A SEL1L SELENOI SEMA3C SEPTIN10 SERPINB1 SERPINB9 SERPINE1 SETX SFMBT2 SFTPA2 SH3PXD2B SIK2 SIL1
SIRT2 SKAP2 SKIC3 SKP1 SLC25A21 SLC2A13 SLC2A3 SLC2A6 SLC35D4 SLC38A1 SLC38A2 SLC9A1 SMYD3 SND1 SNX1 SNX29 SORBS1 SPAG9 SPATA17 SPIDR SPTAN1 SQSTM1 SREBF1 SRP54 SRPK2
SSBP2 SSBP3 SSR2 ST6GALNAC3 STAT3 STC1 STK38 STK4 STRBP STX12 STX8 STYXL1 SUFU SUPT5H SYAP1 SYT1 SYT12 SYTL2 TAF3 TAMM41 TANC1 TANC2 TAOK3 TASP1 TBCE
TCF7L2 TCN2 TEAD1 TENM1 TEX14 TFPI2 TIMP2 TLN2 TM7SF2 TMBIM6 TMCO1 TMEFF2 TMEM135 TMEM260 TMEM41B TMPRSS9 TMTC2 TMTC3 TNFRSF10B TOB1 TOM1L2 TOR1AIP2 TPI1 TPM3 TPR
TRAPPC9 TRIM37 TSC22D2 TTC1 TTC3 TUBGCP5 TXNIP TXNRD1 TYW1B UACA UBA1 UBE2H UBE4A UBL4A UBN1 UBR3 UBXN7 ULK4 UNC13A UNC5D USP25 USP49 USP53 USP8 USP9X
VCL VDAC2 VMP1 VPS53 VTI1A WASHC4 WDPCP WDR19 WDR25 WDR35 WDR37 WDR44 WDR70 WIPF2 WSB1 WSCD1 YWHAB ZCCHC7 ZER1 ZFP90 ZKSCAN1 ZKSCAN5 ZNF367 ZSWIM6 ZYG11B

Down-regulated or lower (500):
ABCC1, ABCC2, ABCC3, ABCC4, ABL1, ACTN1, AGAP1, AGO2, AGR2, AHNAK, AKAP10, AKR1B10, AKR1C1, AKR1C2, AKR1C3, AKT3, ALDH1A1, ALDH3A1, ALDH3B1, ANKRD44, ANP32B, ANXA2, ANXA4, AOPEP, ARFGEF1,
ARHGAP11B, ARHGAP24, ARHGAP32, ARHGEF28, ARID1B, ARID2, ASAP1, ASH1L, ASPH, ASPM, ATAD2, ATAD2B, ATE1, ATP2A2, ATP5MC2, ATRX, ATXN10, ATXN7L1, B4GALT5, BAIAP2L1, BAZ1B, BAZ2B, BBX, BCL2L1, BICC1,
BICD1, BMPR1A, BMPR1B, BRCA1, BRIP1, C5, CA12, CACNA1D, CACNA2D1, CALD1, CAMK2D, CANX, CCND1, CCND3, CD151, CD44, CDC27, CDC42BPA, CDKAL1, CDR2, CEACAM6, CENPF, CHD1L, CHD9, CKAP4,
CLDN2, CLIP1, CLOCK, CMIP, CNTN1, CNTNAP3, CNTNAP3B, COP1, CP, CPEB2, CPLX2, CPNE4, CREBBP, CSDE1, CSE1L, CSGALNACT1, CSTPP1, CTBP2, CUEDC1, CUX1, CYP24A1, CYP4F3, DAPK1, DCAKD, DEK,
DENND4C, DENND5B, DGKD, DHDDS, DHRS3, DIAPH2, DLG5, DNAJC22, DNM1, DNMT3A, DOCK1, DOCK10, DOCK5, DPY19L1, DSG2, DST, DUSP16, ECPAS, ECT2, EFNA5, EHBP1, EIF4B, EIF4G1, EIF4G3, ELMO1,
ENO1, ENOSF1, EPB41L1, EPHX1, EPS8, ERBIN, ERC2, EVA1C, EXOC4, FADS2, FAM107B, FAM168A, FANCA, FANCI, FBXO17, FCGBP, FGA, FGB, FILIP1, FN1, FOSL1, FOXM1, FOXP1, FRMD3, GALNT15,
GAPDH, GBE1, GCNT3, GDNF, GEN1, GLIS3, GNAQ, GNB1, GOLM1, GPATCH8, GPC6, GPCPD1, GPD2, GPR39, GPRIN3, GPX2, GRAMD1A, GRAMD1B, GSR, GTF2I, HACD2, HCFC1, HDAC8, HDGF, HECW1,
HGD, HGSNAT, HIPK2, HNF1A, HNRNPA2B1, HNRNPL, HNRNPUL1, HOOK3, HP1BP3, HSP90AB1, HSPD1, HUWE1, IARS1, ICE2, IGF1R, IGF2BP1, IGF2BP3, IGFBP4, IGSF1, IGSF11, ILF3, INO80D, IQGAP2, IRS2, ITGB5,
JMJD1C, JUP, KANK1, KANSL1, KAT6B, KCMF1, KDM3B, KIF11, KIF13A, KIF14, KIF18B, KIF21A, KIF4A, KIFC3, KLHL5, KPNB1, KRT18, KRT7, KRT8, KRT81, KYNU, LAMB1, LARP1, LASP1, LGALS12,
LGR4, LHFPL2, LIMCH1, LIMD1, LPGAT1, LPP, LRIF1, LRMDA, LRP10, LRP8, LSM14A, MAML3, MAP1B, MAP3K20, MAP4, MAP4K4, MAP7, MARCHF7, MAST2, MCPH1, MCU, MED13, MED13L, MEGF9, METTL16,
MGLL, MGST1, MIS18BP1, MISP, MKI67, MLLT10, MLPH, MPG, MPHOSPH9, MPRIP, MSI2, MTA3, MTCL2, MTHFD1L, MTUS1, MUC5AC, MUC5B, MYLK, MYO10, MYO19, MYOF, NCAPG2, NCKAP1, NCOA2, NCOA3,
NCOR1, NCOR2, NEDD4, NF1, NFAT5, NFATC2IP, NFE2L2, NFIA, NFIB, NHSL1, NLN, NOSTRIN, NPAS2, NQO1, NR3C1, NRCAM, NRG1, NRP1, NSD1, NSD2, NTN4, NUCKS1, OPA3, OPHN1, PA2G4,
PACS1, PAPPA, PARD3, PATJ, PCBD2, PCDH9, PCDHB16, PDE10A, PDE3A, PDE4B, PDE4D, PDE7B, PDE8A, PDLIM5, PDXK, PER2, PFN1, PHF21A, PHGDH, PHLPP1, PIR, PLA2G4A, PLAUR, PLCH1, PLD5,
PLEKHA6, PLEKHA7, PON2, PPP1R9A, PPP2R2C, PRC1, PRKCA, PRKCE, PRKDC, PRR11, PRRC2B, PSD3, PTBP2, PTBP3, PTGR1, PTPN12, PTPRG, PTPRJ, PTPRK, PTPRM, PUM2, R3HDM1, RAB10, RAI14, RAPH1,
RARRES1, RBFOX3, RBM3, RBM33, RBM39, RBM47, RBMS1, RBMX, RBPMS, RCC1, REEP3, RFX7, RIN2, RNASE12, RNF145, RNF19A, RNF213, RNF43, RPH3AL, RPRD2, RPS19, RPTOR, RSF1, RSL1D1, RSPO3,
RSRC1, RUSC2, S100A10, S100A11, SCAF11, SCMH1, SENP6, SEPTIN9, SETBP1, SH2D4A, SH3D19, SH3KBP1, SH3PXD2A, SH3RF2, SHANK2, SHLD2, SIPA1L3, SLC12A2, SLC22A3, SLC25A13, SLC25A43, SLC35D2, SLC35F3, SLC3A2, SLC7A11,
SLC7A5, SLTM, SMAD3, SMC4, SMIM44, SMOC1, SOCS6, SP100, SP3, SPATS2, SPATS2L, SPTBN1, SRC, SREK1, SRRM2, SRSF4, ST3GAL2, ST6GAL2, STAG2, STIL, STRN3, SUCLG2, SVIL, SYNE2, TACC1,
TAOK1, TBC1D5, TBC1D8, TBL1X, TBL1XR1, TCF12, TET3, TFCP2, TFPI, THSD4, THSD7A, TKT, TLK1, TM4SF1, TM4SF20, TM4SF4, TM9SF4, TMEM156, TMOD3, TMPRSS4, TMSB4X, TNFRSF1A, TNPO1, TNRC18, TNS3,
TOP2A, TP63, TPM4, TRAF3, TRAM1, TRIM56, TRIO, TSC22D1, TSPAN14, TTC28, TUBA1B, TUBB, TXN2, UBA2, UBASH3B, UBE2E1, UBE2R2, UBTF, UGDH, UNK, URI1, USP3, USP34, VAV3, VCAN,
VIM, VKORC1L1, VPS35L, VPS54, WAC, WDR62, WIPF1, WNK1, WWC1, WWOX, WWTR1, YAP1, YWHAQ, ZBTB20, ZBTB38, ZFHX3, ZFR, ZMYM4, ZMYND8, ZNF148, ZNF207, ZNF609, ZNF618, ZNF652, ZNRF3
